# prednisolone mus musculus gpl1261 gse21048 chdir

Organism: Mus musculus
Source: Enrichr library Drug Perturbations from GEO 2014
Set type: genes differentially expressed after treatment with a drug or compound
Resource: http://www.ncbi.nlm.nih.gov/geo/

Up-regulated or higher (194):
Aadac, Acat3, Adh1, Adh4, Adk, Agpat2, Akr1a1, Akr1c14, Akr1c20, Akr1c6, Akr7a5, Alad, Aldh1a1, Aldh9a1, Ambp, Apcs, Apoa5, Apoc1, Apoe, Apof, Apol7a, Apon, Arrdc3, Atp11c, Atp5f1c,
Atp5mc3, Atp5mf, Atp5pd, B2m, Bc1, Bhmt2, C1qbp, C8g, Ca3, Cat, Ces3b, Clu, Comt, Cox4i1, Cox5a, Cox5b, Cox7a2, Crot, Cyp2a12, Cyp2a5, Cyp2c68, Cyp2d26, Cyp2j5, Cyp3a41b, Cyp4v3,
Cyp7b1, Dbi, Dbp, Ddt, Eef1a1, Eef1b2, Egfr, Eif5a, Elovl3, Esd, Fabp1, Fabp5, Fbp1, Ftl1, G6pc1, Gapdh, Gc, Gjb2, Glo1, Glyat, Gm16409, Gm17669, GM3601, Gm5805, Gpx1,
Gsta3, Gstp1, Gstz1, H2bc24, H2bc4, Hadh, Hagh, Hamp2, Hba-a1, Hbb-bs, Hsd3b5, Hsd3b7, Id2, Ifitm3, Inmt, Insig1, Itih4, Itm2b, Lasp1, Leap2, Lect2, Lgals9, LOC100048884, Ly6e, Mbl1,
Mbl2, Mgst1, Mtmr11, Mup10, Mup3, Naca, Nat8f1, Nat8f2, Ndfip1, Ndufa3, Ndufb11, Ndufb6, Nit2, Nme2, Nsmf, Nudt7, Oat, Oaz1, Oaz1-ps, Orm1, Otc, Pdcd4, Pecr, Plin2, Prdx1,
Prelid1, Qdpr, Ran, Rarres2, Rgn, Rida, Rnase4, Rnaset2a, Rpl10a, Rpl13, Rpl13a, Rpl15, Rpl17-ps10, Rpl17-ps9, Rpl18, Rpl26, Rpl27a, Rpl34, Rpl34-ps1, Rpl35, Rpl35a, Rpl37, Rpl5, Rpl7, Rpl9,
Rplp0, Rplp1, Rps10, Rps11, Rps12, Rps13-ps5, Rps16-ps2, Rps17, Rps2, Rps27a, Rps27l, Rps28, Rps3a1, Rps7, Rps8, Selenbp1, Selenof, Sephs2, Serpina6, Serpind1, Slc10a1, Slc38a3, Sod1, Srebf1, Sult1a1,
Sult2a2, Sult2a8, Tkt, Tlcd2, Tmt1a, Tmt1b, Tprkb, Tsc22d1, Ttr, Tuba4a, Txn1, Ubc, Ugp2, Uox, Uqcrb, Urah, Vkorc1, Xbp1, Zfp526

Study: GSE21048
